FD-13-TF49_0.1uM
Homo sapiens, Harmonizome dataset NIBR DRUG-seq U2OS MoA Box Gene Expression Profiles

Dose=0.1uM (Novartis)

Set type: drug perturbation
Association: gene-drug perturbation associations by differential expression of gene following drug perturbation
Measurement: gene expression by RNA-seq

Increased expression (3):
- CDC20 (cell division cycle 20)
- UBA52 (ubiquitin A-52 residue ribosomal protein fusion product 1)
- PPDPF (pancreatic progenitor cell differentiation and proliferation factor)

Decreased expression (7):
ATG12, POGZ, METTL9, HNRNPDL, IGSF9, STARD8, GNPAT
